# MK-3903_A-172

Organism: Homo sapiens
Source: Harmonizome dataset Tahoe Therapeutics Tahoe 100M Perturbation Atlas
Set type: drug perturbation
Association: gene-drug perturbation associations by differential expression of gene following drug perturbation
Measurement: gene expression by RNA-seq

MK-3903 perturbation in A-172 cell line (Tahoe Therapeutics)

Increased expression (100):
- TRIO (trio Rho guanine nucleotide exchange factor)
- KCNMA1 (potassium calcium-activated channel subfamily M alpha 1)
- HSP90AB1 (heat shock protein 90 alpha family class B member 1)
- HSP90B1 (heat shock protein 90 beta family member 1)
- CDH13 (cadherin 13)
- SPARC (secreted protein acidic and cysteine rich)
- GAPDH (glyceraldehyde-3-phosphate dehydrogenase)
- MAP1B (microtubule associated protein 1B)
- EGFR (epidermal growth factor receptor)
- GBE1 (1,4-alpha-glucan branching enzyme 1)
- HDAC9 (histone deacetylase 9)
- ABL2 (ABL proto-oncogene 2, non-receptor tyrosine kinase)
- PBX3 (PBX homeobox 3)
- TPM3 (tropomyosin 3)
- SLC39A11 (solute carrier family 39 member 11)
- CALR (calreticulin)
- CANX (calnexin)
- RHOBTB3 (Rho related BTB domain containing 3)
- PALM2AKAP2 (PALM2 and AKAP2 fusion)
- CENPF (centromere protein F)
- TPM4 (tropomyosin 4)
- SQSTM1 (sequestosome 1)
- MYH9 (myosin heavy chain 9)
- RPS6KA2 (ribosomal protein S6 kinase A2)
- AKAP12 (A-kinase anchoring protein 12)
- LDHA (lactate dehydrogenase A)
- EEF2 (eukaryotic translation elongation factor 2)
- PRKAG2 (protein kinase AMP-activated non-catalytic subunit gamma 2)
- PKM (pyruvate kinase M1/2)
- PODXL (podocalyxin like)
- P4HB (prolyl 4-hydroxylase subunit beta)
- EFNA5 (ephrin A5)
- MSN (moesin)
- ABCA1 (ATP binding cassette subfamily A member 1)
- ASPH (aspartate beta-hydroxylase)
- NDRG1 (N-myc downstream regulated 1)
- MACF1 (microtubule actin crosslinking factor 1)
- VIM (vimentin)
- ADAMTS6 (ADAM metallopeptidase with thrombospondin type 1 motif 6)
- HSP90AA1 (heat shock protein 90 alpha family class A member 1)
- HSPA5 (heat shock protein family A (Hsp70) member 5)
- PTPN14 (protein tyrosine phosphatase non-receptor type 14)
- FBXL7 (F-box and leucine rich repeat protein 7)
- RND3 (Rho family GTPase 3)
- DSPP (dentin sialophosphoprotein)
- LRRFIP1 (LRR binding FLII interacting protein 1)
- COL5A1 (collagen type V alpha 1 chain)
- TAOK1 (TAO kinase 1)
- COPA (coat protein complex I subunit alpha)
- ETS1 (ETS proto-oncogene 1, transcription factor)
- GOLGA4 (golgin A4)
- GOLGB1 (golgin B1)
- POTEF (POTE ankyrin domain family member F)
- ANKRD11 (ankyrin repeat domain 11)
- NAV2 (neuron navigator 2)
- CD44 (CD44 molecule (IN blood group))
- SRRM2 (serine/arginine repetitive matrix 2)
- HIVEP2 (HIVEP zinc finger 2)
- SIPA1L3 (signal induced proliferation associated 1 like 3)
- ENO1 (enolase 1)
- ARHGEF10 (Rho guanine nucleotide exchange factor 10)
- BHLHE40 (basic helix-loop-helix family member e40)
- AGAP1 (ArfGAP with GTPase domain, ankyrin repeat and PH domain 1)
- DST (dystonin)
- CLTC (clathrin heavy chain)
- FLNA (filamin A)
- SPTBN1 (spectrin beta, non-erythrocytic 1)
- FNIP1 (folliculin interacting protein 1)
- HS3ST3A1 (heparan sulfate-glucosamine 3-sulfotransferase 3A1)
- FSTL1 (follistatin like 1)
- NPM1 (nucleophosmin 1)
- LAMC1 (laminin subunit gamma 1)
- GFPT1 (glutamine--fructose-6-phosphate transaminase 1)
- NCOR2 (nuclear receptor corepressor 2)
- HNRNPA2B1 (heterogeneous nuclear ribonucleoprotein A2/B1)
- PPP1R15A (protein phosphatase 1 regulatory subunit 15A)
- IARS1 (isoleucyl-tRNA synthetase 1)
- ASCC3 (activating signal cointegrator 1 complex subunit 3)
- ZMIZ1 (zinc finger MIZ-type containing 1)
- ACTR2 (actin related protein 2)
- ARIH1 (ariadne RBR E3 ubiquitin protein ligase 1)
- DIP2C (DIP2 acetate--CoA ligase C (putative))
- RAB7A (RAB7A, member RAS oncogene family)
- SPIRE1 (spire type actin nucleation factor 1)
- PDIA3 (protein disulfide isomerase family A member 3)
- CTNNA1 (catenin alpha 1)
- SMG1 (SMG1 nonsense mediated mRNA decay associated PI3K related kinase)
- EEF1A1 (eukaryotic translation elongation factor 1 alpha 1)
- PEA15 (proliferation and apoptosis adaptor protein 15)
- MDM2 (MDM2 proto-oncogene)
- S100A10 (S100 calcium binding protein A10)
- SEPTIN7 (septin 7)
- HSPA9 (heat shock protein family A (Hsp70) member 9)
- PRKCE (protein kinase C epsilon)
- ZSWIM6 (zinc finger SWIM-type containing 6)
- FOSL1 (FOS like 1, AP-1 transcription factor subunit)
- SET (SET nuclear proto-oncogene)
- MAPKAP1 (MAPK associated protein 1)
- PABPC1 (poly(A) binding protein cytoplasmic 1)
- UBXN7 (UBX domain protein 7)

Decreased expression (100):
FBN1, COL1A2, SOD2, SERPINE2, DCBLD2, MT2A, LOX, THBS2, HLA-B, COL8A1, TMSB10, OGA, COL3A1, TFPI, MEIS2, P4HA2, NT5C2, ZBTB20, DPYSL3, NHS, ANKRD10, TPT1, MT1X, PSD3, FRMD5,
WTAP, IER3, LOXL2, IFIH1, COL5A2, CAVIN1, NFKBIZ, MAP3K2, KDM3A, GNAS, TMOD1, ARL15, HLA-E, IFITM1, DIRAS3, GNGT1, HLA-C, PRSS23, KIFAP3, SUCNR1, TNFRSF10B, UBE2O, SAMD9, IFI16, POLR2A,
TRIM56, RNF213, MARCHF6, WARS1, GPC6, DHRSX, SCD, PLAT, MX2, NPR2, PXDN, CTSB, TCF25, AHNAK, FNBP1, B4GALT5, PIAS1, PRKD1, FNDC3B, SEMA5A, LRRC49, NPEPPS, SEC11A, ACTN4, RBM25,
UBE2E1, AUTS2, TM4SF1, SBF2, CRADD, ZNF217, VPS54, PRRX1, GASK1B, SERPINE1, JAZF1, PDE4D, TXNIP, TMEM123, TMEM263, KLF6, MKX, SAMD9L, MTSS1, ARF1, SAR1A, ZNFX1, CD47, DENND5A, BDP1
